Set: BRD-K77824583
Species: Homo sapiens
Database: Harmonizome dataset LINCS L1000 CMAP Chemical Perturbation Consensus Signatures
Set type: small molecule perturbation
Association: gene-small molecule associations by differential expression of gene following small molecule perturbation
Measurement: gene expression by L1000 assay

Increased expression (190):
ZNF609, PARP4, PLCE1, AQR, ENTREP3, TNC, PDCD11, LARP4B, NFX1, INTS9, PIP4K2A, ZC3H4, WWC3, LAMC1, SNX1, C2CD3, RRP1B, UBR4, TRAM2, PI15, NIBAN1, CNOT1, CCL18, HLA-DQA1, SNTB2,
CES3, ZNF385D, USP24, CAPN2, SAXO6, EMP3, MYOF, ZC3HAV1, BMS1, KDM4C, DNMBP, ARL4C, EFEMP2, HMGA2, CRTC3, BARX1, HYDIN, C11orf21, ACSM3, CHD1L, CDC42BPA, MAPK14, SIK2, AHNAK, ANKRD17,
S100B, DNAI4, NUP98, PTK2, DOCK2, PDE8A, LRP5L, MYO10, MVB12B, ARMH3, EXOSC10, THOC2, LARP1, SPTBN5, LETM1, ANKS1A, RACK1, TMEM131, KIF13B, NUP205, NOLC1, KCND1, CD177, EIF6, PRRC2B,
MDN1, ACLY, NOL9, DRC9, SLC46A3, USP12P1, DNAJC16, PIGG, MS4A2, CPA3, TRRAP, PDE6B, IL1RAPL1, NEO1, ZFC3H1, CSF2RB, TFPI2, FNDC3B, SLC27A2, TARDBP, MTCL1, PSMD11, DPAGT1, ATP2B4, EIF4G3,
MTOR, NOL6, NR2F2, TTLL5, AGBL2, NEK9, CORO2B, SYNE3, CEP350, ZMYND8, LPXN, DEPDC5, SRSF4, ARHGEF6, HSPB1, IK, ABCC5, MDC1, ZZEF1, AP3D1, PLAAT4, IDE, TPBG, CCDC25, SLF2,
THAP11, MLEC, TEX261, TGFA, MTM1, RFX5, FARSA, HERC2, PHIP, IL2RB, NOP2, RAB36, RBM19, HDC, PLEKHA4, CERS2, TAL1, PTGDR, IQGAP1, TNKS, HPS1, STEAP1B, ABCG2, NPY1R, MOGS,
JHY, SRRM1, IL13RA1, WIPF1, CDC14B, TNS2, CCND3, GCN1, PLEKHB1, TRPM3, GUCA2A, TRPV2, HAS2, RUSC1, LDHB, HAUS5, EP400, MYLIP, PTCD2, MGAM, TMCC2, ROM1, CYSLTR2, ITGB1, NMBR,
TCERG1, TIMELESS, SACS, PIK3CD, HUWE1, IKBKB, HARS1, ALDH18A1, DDB1, SERPINB4, LRP8, DDX42, TNRC6B, SEC14L5, FZD2

Decreased expression (177):
HSP90B2P, ITGB5, STK25, TMEM106B, GMNN, TM4SF5, CBR1, CIRBP, UBE2W, VPS4B, ZC2HC1A, UBE2D1, OSBPL8, ATG4B, GOLT1B, MGAT1, HPRT1, MTERF4, ACTL6A, CEP15, VCPKMT, GMFB, COX7A1, TMEM168, E2F1,
TFAP2A, PTBP2, MGMT, PDLIM3, ENC1, CGREF1, CYP3A5, PDLIM5, OLR1, RMDN1, CAPZA2, CCK, PRKAA1, LAPTM4A, DEDD, RAB2A, COMP, NDUFA5, STX1A, CRIP2, GSTT1, RAB5A, SPTBN2, CYP51A1, AGFG1,
SCN3B, FPGS, DECR1, PLK3, PSMC6, TAGLN, GUSB, TOP6BL, F5, ICOS, GSTM3, PSMG1, YBX2, ERH, SPAG16, CPNE3, HPCAL4, MED6, NHS, FMR1, DMAC2L, ASS1, MTSS1, PMCH, ICA1,
RNF7, THBS1, SMCP, CKM, ENY2, COL10A1, LGALS4, ARHGEF3, DKKL1, FASTKD3, SYN1, HESX1, CRCT1, RNF139, COXFA4, TAF11, KRT23, SPI1, MYT1L, IMPA1, ANTXR1, VAPA, NUDT15, C1D, SAR1B,
ZNF136, CBX8, GADD45G, ETNPPL, MYL12A, TSPAN15, CCN2, NAPG, RBFOX1, SKAP2, TMEM267, APOA1, SUN1, AHR, LAMTOR3, HCFC2, PLCB1, NDST3, ACTL6B, ACTA2, MYCNOS, APOC3, TMSB10, ZCCHC10, TDG,
TIPRL, NBEAL2, C8G, STUM, ARL15, BSN, RAE1, PTPN21, AP1AR, CASP3, TMPRSS4, COX4I1, GAPDHS, ACSL4, CST8, WASL, EIF4E2, PSMA6, CCL20, ELOVL4, PIN1P1, NRBF2, ATP2B2, LIN7C, SC5D,
HTR2A, CCDC90B, MYOM1, GCH1, C4BPB, GRIN1, HNMT, GINS2, TNP1, FERMT2, DCAF15, PPP1R2, THBS2, ETS2, CSGALNACT2, TIMP2, MYL2, ABI1, THAP1, TOM1L1, INSM1, ZNF468, CXCL3, FKBP14, AADAC,
GPR35, MSMO1
